Organism: Homo sapiens
Source: Harmonizome dataset GEO Signatures of Differentially Expressed Genes for Gene Perturbations
Set type: gene perturbation
Association: gene-gene associations by differential expression of gene A following perturbation of gene B
Measurement: gene expression by microarray

Increased expression (307):
ARHGAP36, SIRPB2, RNF122, PIGA, APBB1, MGAM, LOC100505718, VOPP1, BTBD10, IGSF5, DMAC2, LOC101927869, FOXB1, NLRP13, LOC100287576, PRKCQ, DUSP4, PHOX2B, UBBP2, GIMAP7, TMBIM4, MALSU1, LOC100133131, LOC100130992, PIP4P1,
GPR84, CCDC197, EXTL1, LHFPL3, EIF5A, POLR2M, LL0XNC01-116E7.2, ARL9, TMEM254-AS1, DMGDH, YAE1, ZNF92, ZNF658, ZNF423, CYP2B6, SLC4A2, WASHC5, LOC100131655, NKX2-2, TIMP4, LOC339666, LINC00466, FSIP2, ENDOD1, AIF1L,
LOC100506403, RAB14, NXPH1, SPO11, SCGB2A1, KIFC2, PIRT, GAGE3, TM6SF1, FLG2, GNG12, LOC339622, EP400, P3H3, AP1S1, CABP5, LOC101929570, CNBP, ALKBH2, LINC02871, FASTKD1, SMIM5, ADGRF3, KCNB2, LOC102724927,
EGR2, LOC400692, SPMIP9, FBXL7-AS1, LRRC47, LOC101927948, GLT1D1, ARHGAP15, IPO13, DNM1P41, INTS4P1, VAV1, IFNA14, FCGBP, SNX31, TMEM185A, ARHGAP22, XPO6, UNGP2, TLX3, DDX55, FREM2, OST4, DUSP10, LHFPL5,
ANKRD45, CHAT, LINC00557, LARP1B, SEMA5B, MACO1, TBC1D17, ADAMTS9-AS1, TMTC2, SHANK1, TRMT6, LNX2, TRIM55, RBM11, LOC100506071, IL5, CORO2B, ETNK2, TBX21, MEX3D, UBE3B, TCF24, RFX6, COX7C, ACMSD,
GART, MIR924HG, OR7C1, LOC100505685, LINC02860, ZNF382, LOC100507250, ALDH1A3, LILRP2, GPR158, LINC00550, FAM162B, RPL13A, MRPL45P2, HARS1, LYPD4, LINC00698, TP53TG5, FRMD6, FLJ32742, CRYGD, NDUFB11, MFF, FAM194C, PCDHAC2,
CDH17, LOC100132891, SIRPB1, LOC101927495, ARL5C, PSMD7, SPEM2, ALDH3A1, NOBOX, CEP57, PCGF5, LINC00260, LOC339593, CPNE6, MLC1, XKR4, TRAPPC8, RBPMS2, LRRC15, IMPACT, TCEAL7, SLC29A4, LINC00563, LOC400622, RUVBL1,
GPSM2, ABHD12B, PLXNB3, LOC79999, LRFN2, UTRN, ENPP5, LOC286058, CYP1A2, CLEC5A, INSYN2A, UPK1A, OTX2-AS1, MAGEF1, DAZL, PLA2G1B, LOC100422737, SULF1, CAAP1, DOCK4, ACYP1, TMEM221, RTEL1, KIAA0825, LINC00290,
UMODL1-AS1, DENND1C, WBP2NL, CYTOR, C4orf54, ARIH2, TACR3, FST, IQUB, CHCHD6, BCL9L, PSORS1C2, TNFRSF13B, ZFHX4-AS1, LOC100379224, RTL5, LOC101926915, LOC221814, PAF1, LPAR4, PPP4R3C, ABCD2, MRPL27, HTRA1, LINC00886,
TMPRSS11B, LOC645485, KLF6, LINC01362, LOC440173, FAT1, LOC101929279, PLA2G2A, TMEM132D, LOC441179, LINC00558, MGC24103, CDYL, GABRB1, LGALS9, IL36R, RSPH4A, SMARCC2, NPR2, PDIA3, LINC00628, LOC101927237, MYBPC1, RPS2P45, TYW5,
LOC101929717, TLE3, ENPP6, MACC1, PRSS21, LOC101928894, LRRC34, TENT5A, CNPY1, GAGE1, INE1, ZSCAN5A, HIVEP1, HTR2B, THOC6, PCDHGB8P, CCDC25, PCBP4, ROPN1B, PSMA6, CCDC110, SOX2-OT, FLJ13773, AIM2, LRRTM2,
LOC100128288, TRAJ17, LOC100506489, TRPA1, UNC45A, RSPH1, LINC00382, RAG2, RNF144B, LRRTM4, LINC00358, LOC646588, MRPS6, PTER, LOC101927416, GCNT1, CSTF3-DT, LOC101927159, CYP4F30P, RABGGTB, LOC101928618, PALS2, MIR622, ADGRB3, LINC00319,
SLC27A6, PRAC1, SMIM24, KRTAP3-2, POTEKP, SGCA, CNTN6

Decreased expression (167):
LOC338963, NAB1, GPR22, STUB1, XK, DNAJC19, NANOS2, CLN5, H4C2, ATP4A, GSTP1, PTGFRN, MON2, LOC101929164, CCL13, NCBP1, C1QTNF9, ANKRD13A, LRRC8D, MMP24, ETNK1, PCDHGB6, THAP7, GARS1, ARL13B,
COX5B, CLCA3P, SPECC1L, HHIPL1, C1orf159, ESF1, CLN6, SLTM, BRI3BP, F12, MAGEH1, LOC283731, GBF1, CABP7, ZNF827, ERICH5, AFG2B, TSPAN10, LINC01424, CRYZ, OR7A10, LINC01000, LOC283387, TOR1B, SIGIRR,
FAM66D, LOC100996624, LBX2-AS1, MAP3K2, PSMG2, FOXN3, NT5C3B, TCF7L1, VNN3P, ITGB1BP2, PTK7, TMEM53, SPAG9, CYB5B, DMAP1, DARS1, PLEKHH2, LOC100129380, AGGF1, MRPS35, TRAF6, CIP2A, ZNF326, PTPRC, ST6GALNAC3,
EBAG9, GPR150, UBXN7, DPY19L1P1, DIAPH1, WDPCP, FBXO33, LAMTOR2, ETFB, ZNF32, IL1RAP, DPYSL3, MRPL3, LOC101929528, DLG2, SOCS4, ALS2CL, DFFA, NDUFA3, TUNAR, COX8C, ZP4, ATXN1L, FAM47A, LINC01002,
WHR1, EDN1, RPS3, ABAT, STX12, ICAM2, DNASE1L2, MPP1, LOC340340, THUMPD2, BRSK1, VN1R5, MFAP4, CSTA, MRPS9, CKM, TMEM132A, SNX30, LINC00307, MTA3, LINC01516, ZNF596, PLEKHF2, OR4D2, OR2W1,
LOC100287290, LINC00892, PARD3B, ATP4B, LOC151484, OPA3, IRF2BPL, IDO2, LYL1, DUSP21, SS18, CRAMP1, GXYLT2, RAD21, ZNF599, ENTPD3-AS1, LOC101928622, GALK2, LOC101929153, HNRNPA0, CHKA, LSG1, LOC401220, SASS6, CCDC59,
PRAG1, PHOSPHO1, HYCC1, NEK6, KDELR1, ZFP91, PTH2R, OLR1, CHML, NDUFB3, TOMM70, GSDMD, ITGA2, ZCRB1, LVRN, NSFL1C, IDH3B

Gene set: BRCA1_DEPLETION_GDS2189_121_human_MCF10A mammary epithelial cells (MECs)
Study: GDS2189
Link: http://www.ncbi.nlm.nih.gov/geo/query/acc.cgi?acc=GDS2189
